Organism: Homo sapiens
Source: Enrichr library RNAseq Automatic GEO Signatures Human
Set type: genes differentially expressed between conditions of a GEO RNA-seq study

Up-regulated or higher (250):
ABHD17C, ACOT4, ACTR10, ACTR6, ADAMTS1, AGAP10P, AHNAK, ALDH3A2, AMIGO2, ANAPC13, ANKRA2, AP2S1, ARF6, ARMC7, ARPC5, AS3MT, ASB12, ATP5MC3, ATP5MG, ATP6V0E1, ATXN10, B4GALT1, BMI1, BMP7, BOP1,
BRIX1, BRK1, BRMS1L, C16orf95, C17orf100, C18orf32, C1D, C1DP1, C9orf50, CABCOCO1, CALM2, CARD19, CDADC1, CDC42, CDO1, CETN2, CFAP61, CGNL1, CHCHD2, CHIC2, CHMP5, CHMP7, CHST14, CLEC3B, CMAS,
COMMD10, COP1, COPS5, COX14, COX7B, COX7C, CPNE4, CTB-63M22.1, CTD-2124B8.2, DCTPP1, DEPDC7, DNAAF2, DUSP12, EEF1A1P19, EMC6, EMC8, ENHO, EPM2A, FAM174A, FAM3C, FAM89B, FKBP1B, FOXO6, FRAT2, FYB1,
GABARAPL2, GCSH, GET1, GPBAR1, GPN3, GPR88, GTF2B, GTF2F2, GTF2H3, HAGH, HES4, HMGCL, HNRNPA1L3, ID4, IL17D, IMMP1L, IPO11, IQCB1, ISCA1P1, KCNF1, KGD4, KIAA2013, KLC1, LGALSL, LONRF1,
LRRC61, LSM2, LSM5, MAD2L1BP, MAEA, MARCHF9, MCMDC2, MCRIP1, MCTS1, MDP1, MED31, MORF4L1, MORF4L2, MORN4, MPPE1, MRFAP1, MRPL47, MRPS16, MSMO1, MTX2, MYL12A, NABP1, NDN, NDUFC1, NECTIN2,
NEMP1, NIPSNAP3A, NSMCE1, NT5C3A, NT5C3B, NTAN1, NTAQ1, NUDCD2, OSBPL11, OSTM1, PAIP2, PCMT1, PDCD2, PDCD2L, PGRMC1, PIK3AP1, PITHD1, PLPPR3, PMF1, POLR3F, POLR3G, POMP, PPIA, PPIH, PPP2CA,
PPP2CB, PRELID3B, PSENEN, PSMC6, PSMD10, PSPH, PTS, PUF60, R3HDM4, RAB1A, RAB2A, RABAC1, RADX, RASIP1, RBM34, RCHY1, RCN2, RER1, RERG, RFXAP, RIDA, RNF11, RNF139, RNF32, ROPN1L,
ROR1, RP4-539M6.19, RP4-635E18.9, RPA3, RPF1, RPP30, SAMM50, SCFD1, SCOC, SEPTIN1, SERINC1, SERP2, SERPINB3, SH2B2, SH3BP5L, SLC25A14, SLC35A1, SLC35D4, SLC38A5, SLC5A1, SLC71A2, SNHG33, SNRPE, SOWAHD, SPAG8,
SPIN2B, SRP14, SRP19, SS18L2, SSNA1, STAP2, STRAP, TAMALIN, TIMM17B, TMEM115, TMEM126A, TMEM128, TMEM14C, TMEM168, TMEM267, TMEM53, TMEM70, TNFSF13B, TRIAP1, TRIM4, TSEN34, TSPAN3, TSR3, TVP23B, TXNDC9,
UBE2E3, UBE2F, UBE2S, UBE2V2, UBE3D, UBLCP1, UGT3A2, UPRT, USP1, USP25, USP32P1, VBP1, WDR41, YEATS4, YES1, YIF1B, YWHAQ, ZC3H11B, ZNF575, ZNF600, ZNF671, ZNF821, ZNHIT1, ZSCAN18, ZUP1

Down-regulated or lower (250):
GOLGA6L22, ZNF573, SNX33, ZDBF2, GOLGB1, SPTAN1, ICAM2, UNC13A, MSH4, ZNF343, GABRP, CGN, HSPBAP1, ZNRF2P2, TBC1D3I, SCN8A, PDPK2P, KCNB2, DLGAP2, FKBP14, KMO, OSTCP1, RHBDF1, NKD1, FAM186B,
FOXP3, GP5, TBC1D8, PLAUR, RP1-161N10.1, SETX, SMC1A, ATP8B1, TRRAP, SMCR8, DENND10, CTD-3138B18.4, DNTTIP1, ZNF318, RP11-169L17.3, ARHGAP21, TRIO, RHBDF2, MYH3, USP45, POLR2J2, LRP1, MVP, SMG1P1, ZSCAN22,
PCNX2, CLUH, ZFP36, SNX18P3, AC084219.2, EZH1, TSSK3, HERC2, WDR27, DHX38, BRCA1, SPACA9, ACER3, USP13, CATSPER2P1, PMFBP1, MYCBP2, CFAP90, KMT2A, SRRM4, ZZEF1, NEO1, CHP2, SPDYE2, MEGF9,
AC087163.2, RGPD1, ODAD2, GOLGA2P11, SRRM2, EAF1, ZRANB3, SART3, CYB5R2, XXBAC-B562F10.11, HERC1, MTFP1, SZT2, VPS13D, SLC35E1P1, FANCC, PMS2P6, KCNA3, RP11-182J1.14, SCYL3, NECTIN1, TRUB2, PDCD11, IFIT2, BCKDHA,
STC1, EIF4ENIF1, OSBP, PTPN18, SETD5, PRR11, KAT6A, CDHR2, SPEN, RPL32P3, ONECUT1, ARHGEF11, FAM90A1, SCAF4, NBEAL1, GPT, RP11-49K24.6, SRCAP, GON4L, SH3PXD2A, ZYG11A, PRRC2C, HTRA4, AC013264.1, GTF2IP13,
CBY3, NPIPB6, ZNF141, FAM86B3P, UBR4, DNAH10, ARMC2, RP11-977G19.10, SYCE2, CLEC16A, ZNF483, ERN2, CYP3A5, ZNF555, PRPF8, AGAP7P, HEATR5B, LINC01347, CSMD1, PDPR, CLPB, DHRS4, PCDHGB5, EREG, PCLO,
ZNF687, UBAP2L, LRRC37A4P, CHDH, ARHGAP32, PRKD2, POSTN, ATXN2, AC024560.3, CREBBP, OLA1P3, ZNF79, DYNC1H1, STOX2, UACA, MFSD11, GRN, DST, ANKRD35, APMAP, CFC1B, ENO3, NBPF14, DCDC2B, HIVEP2,
ATP11B, NAV1, RUNDC1, SPECC1L, B3GALNT2, ZNF106, SYNE1, EML6, ZNF717, AC096949.1, ANKRD22, MUC5B, HUWE1, COG1, BIVM-ERCC5, QRICH2, GAPVD1, FO538757.1, PTENP1, RBM24, RP11-697E2.9, KRT18P34, ASXL2, MACF1, RP11-124L9.6,
NCAM1, EYA1, CACNG6, NUP205, SDHAP1, CDC42BPA, CLDN9, STX17, BLTP2, MSH3, LL0XNC01-116E7.1, CEP68, HECTD4, LAMA1, TANC1, KCNB1, RP11-561C5.4, DTX2P1, CIT, TRAPPC10, RP11-597D13.7, EP400, MTMR12, EP300, ARHGEF18,
NUP214, PCDHB11, TSC1, HSPG2, GXYLT2, DHDDS, MAP4K2, DOCK8-AS1, RP11-335G20.7, SDHA, UGGT1, LRRC2, HERC5, ODR4, LILRA6, NCOR1, ADAMTS16, RNF213, RP11-366M4.11, EPHA2, C2orf92, PCDHB18P, B4GALNT1, ZNFX1, UBE2Q2P2

Set: Longitudinal Morphological Application Progranulin GSE157573 1
Study: GSE157573
